Organism: Homo sapiens
Source: Harmonizome dataset Carcinogenome Chemical Perturbation Carcinogenicity Signatures
Set type: small molecule perturbation
Association: gene-small molecule perturbation associations by differential expression of gene following small molecule perturbation
Measurement: gene expression by L1000 assay

Increased expression (6):
- DYRK3 (dual specificity tyrosine phosphorylation regulated kinase 3)
- WIF1 (Wnt inhibitory factor 1)
- BRCA1 (BRCA1 DNA repair associated)
- ADAT1 (adenosine deaminase tRNA specific 1)
- SPAG4 (sperm associated antigen 4)
- KDM5A (lysine demethylase 5A)

Decreased expression (6):
ALDH7A1, ANXA3, DHRS7, CDC20, ATP11B, AKAP8

Gene set: CRCGN015_MCF10A_48H:C16
1-nitronaphthalene 100.97 um perturbation at 48 h in MCF10A (Carcinogenome)
